PSMD13
Homo sapiens, Harmonizome dataset CM4AI KOLF21J CRISPRi Gene Perturbation Atlas

proteasome (prosome, macropain) 26S subunit, non-ATPase, 13. The 26S proteasome is a multicatalytic proteinase complex with a highly ordered structure composed of 2 complexes, a 20S core and a 19S regulator. The 20S core is composed of 4 rings of 28 non-identical subunits; 2 rings are composed of 7 alpha subunits and 2 rings are composed of 7 beta subunits. The 19S regulator is composed of a base, which contains 6 ATPase subunits and 2 non-ATPase subunits, and a lid, which contains up to 10 non-ATPase subunits. Proteasomes are distributed throughout eukaryotic cells at a high concentration and cleave peptides in an ATP/ubiquitin-dependent process in a non-lysosomal pathway. An essential function of a modified proteasome, the immunoproteasome, is the processing of class I MHC peptides. This gene encodes a non-ATPase subunit of the 19S regulator. Two transcripts encoding different isoforms have been described. [provided by RefSeq, Jul 2008] (NCBI Entrez Gene Database, 5719)

Set type: gene perturbation
Association: gene-gene perturbation associations by differential expression of gene A following perturbation of gene B
Measurement: gene expression by RNA-seq

Increased expression (252):
TMPRSS11A, HGD, CASP4, ADTRP, GJB1, AADACL3, AIFM3, MTTP, KCNJ8, C6orf58, LRG1, GABRA4, ZNF662, UGT1A1, SOX7, PDE6C, NAPSA, SLC6A3, FGD2, SLC26A4, SLC26A1, LIPH, SLC16A11, CABP4, PGAM2,
CIITA, MFAP4, OVCH1, IKZF3, CHRNB2, OIT3, NMUR1, CNDP1, WFDC13, TSSK1B, PITX3, ANKRD30B, NPC1L1, CPLX4, NAA11, GPR21, LYNX1, C12orf71, RGL4, TPSD1, RGPD4, OR6A2, SPDYE11, S100A2, OR5V1,
LRRC61, GALNT9, GPR75, ANKRD42-DT, UNC93A, AVPR1A, GPR35, ALX4, MYH2, FMO2, ANO3, WDR64, ASB2, TTR, XKR3, PTH1R, HAO2, SMIM45, SERTM2, MUCL3, CFAP299, CPLANE2, CBLIF, MYOCOS, CCN3,
ERVW-1, SULT1B1, TMOD4, GRAP, UGT2B7, CLIP4, ZBTB16, C1orf87, TLE6, GGT5, PCDHB14, PCDHA3, LIPC, ISM2, NTRK2, NDRG1, NHLRC1, TLR7, HTR3E, ARL14EPL, DLK1, COX8C, LRRC72, ARMC12, ADIG,
CLEC17A, UTS2, TSPO2, CDSN, GJA3, ERICH4, PCDHGA2, APBB1IP, LMOD2, SERPINA5, ISLR, MS4A7, IL1A, GRIN3B, C8orf89, FBXL22, ASTL, CAGE1, FAM209B, HUS1B, ZNF703, GABRB1, C11orf97, CRYBB3, GCOM1,
GET4, LCN2, CALHM2, HPX, PLA1A, CLEC4D, PRPH, ITGB7, ANKRD55, ERVV-1, OPTC, MEPE, WNT4, TTC24, SMPD1, SRD5A2, FCER1G, GOLGA8N, GALNTL5, MZB1, GFY, LGALS13, RBBP8NL, THSD8, GDPD3,
DMRT1, B4GALNT1, CDH17, LY9, CTSF, DND1, PSG8, MYH7B, CCNI2, CDC20B, RBMXL3, TRPM2, ALOX15B, NKPD1, ABCA10, ABCA13, SLX1B, POU3F3, AMER3, CHRM1, TGM7, ANGPTL7, PPP1R3G, PATE3, LRRC74B,
APOL4, THEM6, TBC1D21, GPR17, CHRDL2, GAB3, CLIC3, LRRC32, IL17D, KRT15, KRT3, SERPIND1, H2BC26, PRSS35, GDPD5, LINGO3, COL12A1, MINDY3, DNAAF3, CHMP4C, ARID3A, HDDC3, PHACTR1, LPAR6, NIPSNAP1,
RAB2A, DMXL1, ZNF639, BMX, GAGE10, PRKCZ, ANO6, GIPR, ZSCAN22, C1orf53, DKK2, KIFC2, MITD1, SND1, DERL1, ZNF32, TOMM40L, CNOT7, MYRFL, COBL, SLC38A2, GNB1, SLC25A23, FIRRM, ZBTB34,
OSBPL10, SEPTIN11, TSG101, FYN, TLL1, BAG3, KIF15, CORO1C, FTL, ODAD3, ALMS1, HMG20B, TCF24, KBTBD3, NPIPB11, NR2F6, ATP9A, LSM4, HNRNPU, ARL16, PLCB1, HIPK1, TUT4, LRIG3, RSPO4,
RP9, LMNB2

Decreased expression (111):
- UNC13C (unc-13 homolog C)
- DUSP15 (dual specificity phosphatase 15)
- IRF4 (interferon regulatory factor 4)
- MMP9 (matrix metallopeptidase 9)
- SLITRK1 (SLIT and NTRK like family member 1)
- ZBTB12 (zinc finger and BTB domain containing 12)
- CDK3 (cyclin dependent kinase 3)
- STAB1 (stabilin 1)
- BBS12 (Bardet-Biedl syndrome 12)
- PCDHGB7 (protocadherin gamma subfamily B, 7)
- FES (FES proto-oncogene, tyrosine kinase)
- KCNH4 (potassium voltage-gated channel subfamily H member 4)
- TNS1-AS1 (TNS1 antisense RNA 1)
- RFPL2 (ret finger protein like 2)
- ABCG4 (ATP binding cassette subfamily G member 4)
- CRIP1 (cysteine rich protein 1)
- NOXO1 (NADPH oxidase organizer 1)
- TAS2R19 (taste 2 receptor member 19)
- C1orf116 (chromosome 1 open reading frame 116)
- C12orf42 (chromosome 12 open reading frame 42)
- TMEM81 (transmembrane protein 81)
- KLHL32 (kelch like family member 32)
- TAS2R4 (taste 2 receptor member 4)
- ARHGAP15 (Rho GTPase activating protein 15)
- ZNF548 (zinc finger protein 548)
- GPRC6A (G protein-coupled receptor class C group 6 member A)
- UNC5A (unc-5 netrin receptor A)
- SPACA9 (sperm acrosome associated 9)
- RBPJL (recombination signal binding protein for immunoglobulin kappa J region like)
- LRP2 (LDL receptor related protein 2)
- KRT86 (keratin 86)
- DHFR2 (dihydrofolate reductase 2)
- TMEM139 (transmembrane protein 139)
- BAHCC1 (BAH domain and coiled-coil containing 1)
- HLA-DMB (major histocompatibility complex, class II, DM beta)
- SPMIP8 (sperm microtubule inner protein 8)
- GCNT3 (glucosaminyl (N-acetyl) transferase 3, mucin type)
- GTF2IRD2 (GTF2I repeat domain containing 2)
- C2CD4D (C2 calcium dependent domain containing 4D)
- TICAM2 (TIR domain containing adaptor molecule 2)
- STX1A (syntaxin 1A)
- PROX1 (prospero homeobox 1)
- ZBTB47 (zinc finger and BTB domain containing 47)
- RELL1 (RELT like 1)
- ACTG1 (actin gamma 1)
- ZFX (zinc finger protein X-linked)
- ATP2B2 (ATPase plasma membrane Ca2+ transporting 2)
- TRIM58 (tripartite motif containing 58)
- CA3 (carbonic anhydrase 3)
- CSNK1G1 (casein kinase 1 gamma 1)
- KBTBD12 (kelch repeat and BTB domain containing 12)
- SIPA1L1 (signal induced proliferation associated 1 like 1)
- B4GALT7 (beta-1,4-galactosyltransferase 7)
- TOPBP1 (DNA topoisomerase II binding protein 1)
- EIF2S3 (eukaryotic translation initiation factor 2 subunit gamma)
- GGA2 (golgi associated, gamma adaptin ear containing, ARF binding protein 2)
- TXNIP (thioredoxin interacting protein)
- GALNT17 (polypeptide N-acetylgalactosaminyltransferase 17)
- TMEM143 (transmembrane protein 143)
- ZNRF1 (zinc and ring finger 1)
- AGO1 (argonaute RISC component 1)
- ZNF793 (zinc finger protein 793)
- CFAP90 (cilia and flagella associated protein 90)
- SLC16A5 (solute carrier family 16 member 5)
- SLC9A6 (solute carrier family 9 member A6)
- CARD10 (caspase recruitment domain family member 10)
- SDR42E1 (short chain dehydrogenase/reductase family 42E, member 1)
- ABHD1 (abhydrolase domain containing 1)
- DGAT2 (diacylglycerol O-acyltransferase 2)
- ANO8 (anoctamin 8)
- ANLN (anillin, actin binding protein)
- IL18BP (interleukin 18 binding protein)
- RASGEF1C (RasGEF domain family member 1C)
- RARRES1 (retinoic acid receptor responder 1)
- OTOGL (otogelin like)
- CFAP44 (cilia and flagella associated protein 44)
- CEP19 (centrosomal protein 19)
- KCND2 (potassium voltage-gated channel subfamily D member 2)
- GGCX (gamma-glutamyl carboxylase)
- NAT14 (N-acetyltransferase 14 (putative))
- TCF7L2 (transcription factor 7 like 2)
- SEMA4C (semaphorin 4C)
- LETM2 (leucine zipper and EF-hand containing transmembrane protein 2)
- ZNF624 (zinc finger protein 624)
- MYO1E (myosin IE)
- IGDCC3 (immunoglobulin superfamily DCC subclass member 3)
- KLHL27 (kelch like family member 27)
- KLHDC9 (kelch domain containing 9)
- ATP1B2 (ATPase Na+/K+ transporting subunit beta 2)
- GTPBP8 (GTP binding protein 8)
- NUBPL (NUBP iron-sulfur cluster assembly factor, mitochondrial)
- AKAP9 (A-kinase anchoring protein 9)
- PRKAB2 (protein kinase AMP-activated non-catalytic subunit beta 2)
- SATB2 (SATB homeobox 2)
- PRKDC (protein kinase, DNA-activated, catalytic subunit)
- MAGOH (mago homolog, exon junction complex subunit)
- SLC19A1 (solute carrier family 19 member 1)
- NANS (N-acetylneuraminate synthase)
- PIEZO1 (piezo type mechanosensitive ion channel component 1 (Er blood group))
- WNK1 (WNK lysine deficient protein kinase 1)
- PSMD13 (proteasome 26S subunit, non-ATPase 13)
- CDC42BPG (CDC42 binding protein kinase gamma)
- TTC28 (tetratricopeptide repeat domain 28)
- GSDMD (gasdermin D)
- TAOK1 (TAO kinase 1)
- PCYOX1L (prenylcysteine oxidase 1 like)
- CISD2 (CDGSH iron sulfur domain 2)
- COL4A5 (collagen type IV alpha 5 chain)
- HNRNPA0 (heterogeneous nuclear ribonucleoprotein A0)
- PATL2 (PAT1 homolog 2)
- DERL3 (derlin 3)
